BRD-K98940411
Homo sapiens, Harmonizome dataset LINCS L1000 CMAP Chemical Perturbation Consensus Signatures

Set type: small molecule perturbation
Association: gene-small molecule associations by differential expression of gene following small molecule perturbation
Measurement: gene expression by L1000 assay

Increased expression (213):
GGA2, PLP2, CRIP1, PTPRF, COL6A1, COL1A1, TSN, H2BC5, PCOLCE, CIB1, MAP3K6, DDR2, FAT1, ARNT2, SOCS1, MAGED2, CABIN1, EFHD1, PRR13, MYOC, TCN2, COL6A3, FHOD1, IGFBP5, TCF7L1,
LRRC31, MED12, TCIRG1, NAV2, PSD3, HSD11B2, IPO13, SMARCA1, TSPO, GSDMB, COL1A2, ZC4H2, SLC2A10, SPARCL1, FAM114A1, COX7A1, CD63, PHKA1, TRIM31, ELMO3, ARMCX6, CDK5, SSPN, ZSWIM8, DOCK1,
FN3KRP, NDRG2, SLC2A6, TPST2, MSX1, UBE2L6, ARID5A, THBS3, DNMT1, NONO, PRAME, WLS, SLN, ADAM12, CSNK1D, F12, PDK2, RBFOX2, HTRA1, SERPINH1, NDFIP1, VPS35L, CLTA, PHYH, AHDC1,
RGL2, MAP2K6, CHRD, SNX13, AZGP1, TSC2, ELN, F8, ANKRD49, SDC2, CRMP1, SETBP1, ECH1, SNTA1, CDK20, TNS2, PEF1, CIAO3, PLA2G4C, ATP1B2, DLG3, STX4, ATP6V1F, DRC4, PYHIN1,
TBCB, VIM, MTUS1, NDUFB2, TMBIM6, MANBA, CWC25, ZNF573, CPT1A, ADAT1, PSMB1, SMARCD3, PARL, TNFSF13, AVPR1A, APOE, ANO1, FZD7, KREMEN2, MGP, LHFPL2, STIM1, TRIM2, PTPRK, IKBKE,
PFDN5, GALNT7, LINC01278, ACD, GMIP, DAB2, MREG, EFNA3, IKBKB, MAPRE2, PPFIBP2, TRIM45, OSBPL1A, HADHB, ARHGEF10L, TRAF5, STEAP3, FOXD1, MARCHF1, EFS, GRIA2, DPY19L1, ACTA2, ARAP1, CBX1,
CLASP1, ASB8, TMSB15A, ARMCX2, SLC35A1, VSTM4, RING1, VAC14, MAGI2, TAFAZZIN, SLC25A20, PDZRN3, PLXNA3, CD52, C1QB, ACOT11, GALNT12, MAN1C1, BMP1, FOXI1, CBX5, MDK, FKBP9, KLHDC2, CXXC4,
FCGBP, MCOLN3, CLIC2, PRSS12, HSBP1, SPAG7, SERP1, SERTAD3, ELMO2, ARHGEF4, COASY, ACTR1B, RHCG, GAGE1, MAPK8IP3, COL6A2, EIF2B5, GPSM3, EMP3, CD209, FGF9, PKM, BCKDK, LIMCH1, ITGA5,
COPZ2, NAA11, PIK3IP1, ARMCX3, H2AC13, MINK1, EGF, PPIL2, RND2, COL9A3, MMP11, SLC4A2, DLG5

Decreased expression (196):
ADGRE3, USP32, CLDN1, PPM1D, URB2, KCNMB2, METTL2B, PSPC1, CLDN16, F11R, KIF3A, EHD4, PACC1, ENTREP2, ATP6V0A2, ACRV1, AUNIP, MCF2, TRIM37, C21orf91, PRND, CSTF3, REXO5, DYNLL1, ACTL7A,
DUSP7, BRDT, ANXA3, MINDY2, ZFYVE9, AVPI1, GPR4, IFIT3, STIL, ALOX15B, HSPA12A, STRN, F2RL1, SLAMF7, RAD52, PAWR, GUCY1B1, NPR1, NOP56, DOLPP1, LARS1, ACSBG2, BCAT2, AP5S1, ZBTB25,
TRMT61A, LNPEP, DUT, RMDN3, DEGS1, TNFSF4, EPB42, ZNF8, PRM1, C10orf95, SNCA, AJAP1, CD300A, CARD8, RDH8, LST1, SYCP1, MATN3, SP4, EFCAB6, ZNF350, PTGS1, GTF3A, SRY, AEN,
LDAH, AFG2B, CATSPERZ, FCGR3B, CACNA2D3, LILRA3, TRAIP, LIMK2, PGK2, UPK3B, SLC18A1, CSF3, CXCR2, ZNF124, GFRA3, GFI1B, SNHG20, TCP11, PNOC, UPK3A, CA6, R3HCC1L, TAP2, RSAD2, PPCDC,
C5orf22, CCDC47, NYX, KLF1, CCNA1, SNRK, CALCB, SETD3, RDH11, PTRH2, TAF5L, SAMHD1, TOP1, CAMKK2, LARS2, PLXNC1, LAT2, AHSP, KCMF1, ITGA2B, TNPO2, CD200, ZNF202, LDHC, ASRGL1,
INTS13, PADI3, BORA, CHRNA10, CDH6, PCBP3, GRAP, FGF22, CTNNAL1, TOP3A, LEPROT, IL18R1, DDIT3, UNC45A, TNFAIP6, SHCBP1L, LDHAL6B, COQ2, NDC1, PRMT2IP, UBQLN3, POMGNT1, GMEB1, IZUMO4, IL4,
SLC12A1, MMP17, OAS2, ESF1, PTCD1, PARPBP, TRAPPC8, BMAL2, USP8, GATA6, DHRS7B, TACO1, ZZZ3, DDX4, C1orf174, TMA7, NOL11, MFHAS1, IL1B, RORA, UGT2A3, PHLDA3, LILRA2, RFC3, EFR3A,
SLC25A37, SMIM7, SHCBP1, ACOT9, NR1D2, VRK3, COX5A, ALDH3A2, TXNDC15, TM7SF3, RPP38, OAS1, CDC6, STIMATE, ATG3, HOXC13, CAPN11, CMAHP, ARHGAP15, GJD2, BTN2A3P
